Screen: Cell-essential genes in Hs 294T
Species: Homo sapiens
Database: BioGRID ORCS
Description: To identify gene hits at an FDR < 0.05, ORCS estimated FDRs for the CERES Avana dataset using customized gold-standard positive and negative sets of genes. The custom positive set included genes essential in at least 90% of cell lines in both the CERES Avana dataset (PMID:29083409) and the 10 lines included in Bertomeu et al. (PMID:29038160). The custom negative set included genes essential in zero cell lines from one of the two datasets and in <=10% of the other dataset.
Cells: Hs 294T (Melanoma Cell Line)
Setup: Timecourse, 21 Days
Phenotype: cell proliferation
Library: Avana (CRISPRn, knockout, Cas9)
Format: Pool, negative selection
Genes scored: 17670
Analysis: CERES
Hit criterion: Score.2 (FDR) < 0.05
Study: Meyers RM (2017), PMID 29083409

Hits (1994):
RAN, EIF2S1, POLR2L, PSMB3, TBC1D3C, PSMA3, SS18L2, RPL37, PSMB6, SNRNP200, EEF2, GINS2, SNRPB, PSMA1, PSMD14, CDC123, AIRIM, RPL12, SNRPD1, BUB3, PSMD7, SARS1, WDR82, PSMA6, DPAGT1,
MASTL, KIF11, UTP15, ATP6V1B2, NIP7, ATP6V0C, RPS20, TXNL4A, DBR1, POLR3A, RACK1, SF3A1, PPWD1, ESPL1, RPL23, UTP4, RPP21, NCAPG, MED30, WEE1, SMU1, FAU, TRMT112, VCP, PSMB5,
RNGTT, TUBB, POLR2J, CCT3, LRR1, CDK1, MAK16, YRDC, LUC7L3, RUVBL1, NELFB, CDCA8, THAP1, ETF1, CDK7, SNRNP25, PRELID1, KPNB1, RPL9, RRM1, ELOB, RPL11, PHF5A, CHAF1B, TIMM10,
SNRPF, MMS22L, ANKLE2, FARSB, HNRNPK, RRM2, CDC16, NUDT21, POLE2, PSMB4, ATP6V1A, DTYMK, PAFAH1B1, PCNA, LSM2, RPL4, NEDD1, SUPT6H, DDX49, SF3B5, CDC7, RPS11, SFPQ, POLR2I, SNRPA1,
POLR2E, TARS1, CDC23, BUD31, PSMA5, ATP6V1F, SF3B3, RCC1, POLR1C, INTS11, TBC1D3H, VPS25, ELP5, DONSON, RSL24D1, YARS1, INTS9, SRSF2, RPS29, RNPC3, MAD2L2, TINF2, DYNLRB1, RPS6, EIF1AD,
ZPR1, DUT, CDC45, MED8, PRPF8, RABGGTA, SBDS, TSR1, RPL14, TXN, ECD, ZMAT2, XAB2, DHX37, RPL8, POLR3H, CPSF4, EIF3A, SRBD1, RPL7, SPC24, SCAP, POLR3K, RPL32, BRF2,
SNRPE, MIS18A, WDR43, RPS15A, SRSF7, NUP43, NCBP2, POLE, POP5, PSMD3, TIMELESS, AARS1, CHEK1, NUP133, KARS1, CENPW, SNAPC1, PSMD4, SMC2, RPLP2, RPL19, TCP1, PLK1, SNRPD2, RFC2,
PSMA2, RPS13, GTPBP4, HAUS5, RPL27, ALG2, PDRG1, NEDD8, MTBP, RPL18, TRNT1, SF3A2, ATP6V0B, PDCD2, GINS1, DNAJC17, DDB1, SEC13, DDX55, RPL10A, ARL2, MYC, HSPE1, AFG2B, SMG1,
RPS9, CIAO1, TOP2A, NOP56, TUBGCP2, INTS3, DAD1, EIF2B3, COPG1, PFDN2, CDC20, SF3B4, RPS25, SAE1, NARS1, LYRM4, EIF4A1, ORC6, EIF3E, RPS24, CIAO3, DHX15, POLR2A, ATP1A1, BIRC5,
GUK1, POLR2C, GEMIN5, SYS1, PRPF38B, HAUS1, CDC5L, XRCC6, RUVBL2, CTCF, OSGEP, XPO1, SDE2, RPL24, POLD3, DDX56, WDR5, PRPF19, CCT4, PSMD6, CDK9, TAF1C, COPS6, PUF60, SF1,
PRMT5, TAMM41, RBM22, PRPF31, NUP93, CENPN, ILF2, MDN1, RPS8, MED11, COPB1, PELP1, YJU2, EMC3, RAD9A, MTREX, DNM2, COPB2, EXOSC8, RPL17, NOC3L, RPL7A, PGD, HSPA9, RPS16,
GTF2A2, EIF3CL, SRP14, ACTR2, GPN1, CRKL, ECT2, CDC27, YARS2, COPS5, UTP20, NUP85, PPP4C, PSMG4, PRMT1, WDR7, USP5, EIF4A3, DPH3, PABPN1, WDR74, MCM4, RPL18A, ANAPC4, PSMA7,
ATP6V1G1, FBL, LTO1, PSMA4, CENPK, CHD4, LONP1, UBR4, NSF, RFC3, RPS19, MAT2A, DCTN5, WDR18, MCM5, MARS1, AURKB, CPSF1, SLU7, MRTO4, GSPT1, MCM2, CLNS1A, RAD21, TRIAP1,
DDX54, KCMF1, SSU72, IMP4, NDC80, ZNF830, RBM8A, NCAPD3, UBL5, RSL1D1, HYOU1, RPA1, GAPDH, DCLRE1B, RPL31, EEF1A1, CKAP5, NHLRC2, PSMC5, LSM8, SEC61A1, HNRNPH1, RPLP0, CNIH4, SOX10,
SPOUT1, GTF2B, SNAPC3, SOD1, ARMC7, VHL, RBM25, DTL, TAF6, BUB1B, EIF5, DYNC1H1, MMS19, ILF3, CARS1, RRS1, RBM14, SRP54, ALG11, IMP3, NFS1, MCM7, SRSF3, POLR1A, GPN2,
CHAF1A, TRAPPC1, RPL23A, SNRNP70, PSMC6, RRP12, ANAPC11, SNAPC5, RPAIN, RPS27A, ELP3, TBCB, HARS1, FOXD4, RACGAP1, WBP11, IPO9, KTI12, BRAF, WDR55, PRPF38A, ISCU, ST20-MTHFS, RBM17, IARS1,
FMC1-LUC7L2, CHMP2A, RABGGTB, VMA22, CLTC, BYSL, TRRAP, CRNKL1, GPN3, UBTF, POLR2B, RPL3, CIAPIN1, ZBTB11, DHDDS, COPA, SNU13, ERH, WDR12, KRR1, PCBP1, SLC39A7, TBCA, FNTB, DDX41,
PWP2, USP36, PSMC3, LETM1, PRC1, POLR2D, ADSL, RPL27A, XRN2, RPS17, MVK, NOB1, TERF2, SEH1L, LSM7, RPS12, ATP2A2, SNAPC2, IK, TONSL, RPP30, TTC27, GARS1, CIAO2B, THOC7,
EXOSC4, DHX33, PDAP1, SENP6, ELP6, DHX8, NACA, RPL13, PMF1, HNRNPC, CDAN1, DYNC1I2, GGPS1, CPSF3, PSMD1, SUPT5H, CNOT3, PAM16, KIF23, SMC4, OIP5, SF3A3, TUT1, SF3B1, CHMP6,
NOL9, PAK1IP1, EXOSC6, PSMB2, SBNO1, NCAPG2, WARS1, GEMIN6, NUS1, NOL10, TRAPPC3, TPI1, BANF1, SNRPC, SMN2, TOMM22, ELL, RPS3, CPSF2, PMPCB, SNW1, CINP, ALDOA, PSMB7, MED17,
QARS1, RPAP1, PPP2R1A, WDR75, NCAPH2, EIF2B2, NOP16, PRPF6, ACTL6A, YKT6, GINS4, RNMT, PSMG2, RBBP5, CHERP, RMP64, CHORDC1, SRSF11, TMED7, RPS18, PHB2, U2AF2, CDIPT, RPA2, DCTN6,
U2AF1, SMC3, ALG1, CDC42, CMTR1, HSPA5, EIF3I, RPS23, H3C15, NCBP1, NAE1, PDCD11, RPS28, URB1, SAP30BP, MDM2, UBE2N, CDT1, ISY1, PFDN1, UBA2, RNF168, GTF3C6, DDX10, BMS1,
TLN1, MNAT1, EIF3H, MOCS3, RPS2, CCNH, RPL35, PLK4, PSMD2, MTOR, PPA1, EMC7, IARS2, PCF11, CSTF1, MED22, H2AX, PRIM1, RPE, HNRNPU, RFT1, MED26, AQR, PHB1, IPO7,
RPS3A, TYMS, POLR2K, DNAJA3, CSNK2B, HAUS4, NSMCE1, TRAPPC4, PKM, EIF3D, STRAP, MLST8, MFAP1, PPP1R2, NELFA, TRAPPC8, RPP40, UPF2, VIRMA, NRDE2, SSRP1, CWC22, CUL2, PPAN, WDR77,
RPS14, SNRPD3, LSM3, KIN, RIOK2, RBBP4, GINS3, SYF2, CHCHD4, WNK1, ALG14, IPO11, CAPZB, NOP10, RRN3, DDX47, MCL1, NMD3, CACTIN, CFAP298, NOP2, ARCN1, PMVK, SNRNP35, CENATAC,
RPLP1, URM1, KRI1, FCF1, EIF4E, KATNB1, DDX23, TUBGCP5, NFYC, CHMP4B, PFDN6, EIF3B, RPA3, AHCTF1, RANGAP1, MED6, PFN1, ANAPC2, CLP1, RPL5, DDX42, GRPEL1, PTPA, TANGO6, PSMD13,
NR2C2AP, RAE1, PTPMT1, U2SURP, UBE2M, NIFK, PLA2G10, NMT1, EIF3M, EIF4B, NVL, SNRPG, VARS1, ELP1, MBTPS1, CYCS, UTP3, CCND1, EIF2B4, WDR3, RPS15, MRPS21, TERF1, RBBP6, DHPS,
INTS1, TRAPPC11, COPS8, KIF18A, TNPO3, INTS6, AURKA, SAP18, ACTR8, ZEB2, MARS2, PSMC1, PPP1R8, AQP7, JAZF1, SMG5, MAPK1, SNRNP27, ELP2, RFC5, RBBP8, TBL3, GTF2E1, PKMYT1, EXOSC7,
NOL6, ZMAT5, NCAPD2, MIS18BP1, NOP58, EIF4G2, AK6, RTCB, POLR3B, POLR1B, HDAC3, SUPV3L1, TRAIP, SACM1L, PPP1R12A, NSMCE3, FAM25G, HEATR1, EIF3G, PSMG3, CEP192, KAT8, GMPS, WDHD1, XRN1,
EIF3F, TAF7, HIRA, METTL3, ACIN1, CDC6, IFITM3, NUDC, POLR3F, NOTCH2NLA, RNF8, ROMO1, COPS4, COPZ1, ESF1, SRP72, PGS1, NDOR1, EXOSC10, FBXO5, KANSL3, SRSF1, VMP1, NUP155, POLR1E,
H2BC11, ABCF1, ANKRD49, SPC25, RPL38, SDHD, POLR2G, CDC37, RAD51D, EXOSC2, PMPCA, RIOK1, TMA16, POLD1, UBIAD1, GBF1, MED7, COPS3, BRIX1, COX17, MED28, IPPK, RPL36, FDXR, NUP107,
TPX2, TAF5, DMAP1, RAD51, PPP1R10, NAT10, TMED2, PRPF4, RPN1, AKIRIN2, MRPS23, GTF3A, PCBP2, HAUS6, SHQ1, DICER1, RGPD6, RPL37A, SDHB, EMC1, NOP14, NXF1, COASY, CTDP1, KIF18B,
MTPAP, TOE1, PRRC2A, ADRM1, METTL16, XPO5, UBA3, FERMT2, CCT2, CCNA2, METTL14, NUF2, HNRNPM, NPAT, POLR2F, COX7C, RBM19, MRPL10, PPP2CA, SETD1A, RNPS1, NRBP1, SPCS2, GET3, GMPPB,
DCTN3, EWSR1, TOPBP1, SYMPK, HMGCS1, INCENP, ATF4, SRRM1, DDOST, MVD, VMA12, ABCE1, BUD23, AHCYL1, POLR1H, TSPYL5, EEF1G, SGF29, SUPT16H, DARS1, PSMD11, UBE2D3, BRD4, NDUFAB1, MCMBP,
POP1, NAA50, EIF5A, NUP88, RAD17, FAM86B1, SNAPC4, UPF1, EBNA1BP2, PTK2, DOLK, SCFD1, ATP6V1E1, RBM48, NUP214, EXOSC5, GRB2, TCOF1, 729574, SNUPN, PSMD12, NRF1, SETDB1, LARS1, MRGBP,
CENPA, RPL15, PPARGC1B, RPL6, RPL26, TUBG1, TUBGCP4, PAXBP1, RPTOR, CHMP5, RAD51C, NLE1, TSEN2, TEX10, POLA2, RNF4, CDK6, UTP23, FEN1, GJA3, MCM6, DDX24, ZNHIT2, COG3, HAUS3,
SMNDC1, MRPL57, SF3B2, MAU2, TTI1, MRPL43, GGTLC2, INTS4, EIF4G1, XRCC3, TICRR, ZNF492, TFRC, ATL2, DNAJC9, RPF2, TWNK, ELAC2, NUBP1, EP300, ARIH1, USP7, TAF8, IPO13, HSD17B12,
DCTN2, ZNF559, EIF2B1, RPL28, ENO1, EXOSC3, ANKRD20A2P, PPP2R2A, NUP205, MRPL21, RPAP2, RPS5, SMG7, INTS7, TEDC1, CRCP, NUTF2, ACTB, PES1, CEP131, TOMM40, NAA15, CYC1, DIS3, CTU2,
PLRG1, CCT5, GTF2H1, HINFP, DDX18, RPP14, HSPD1, EPRS1, SRSF6, SEC16A, SCD, TTC4, CSNK1A1, CENPH, ADAT2, EGLN1, EIF6, CHCHD1, TPR, SKP2, H2BC14, EMC4, NAA25, IFITM2, SNF8,
AFG2A, GNL3, ZSCAN20, TOMM20, ZC3H8, NOM1, PDE4DIP, HARS2, KRABD5, NAPA, MCM3, PRELID3B, CCT6A, MED9, ANAPC5, STX5, TBCD, MRPS11, NPLOC4, SEC63, NUP160, PHAX, TAF10, SLC25A3, EP400,
PRPF3, CENPE, HLA-C, HMGCR, EEF2KMT, TSEN34, TOP3A, PTPN23, DNAAF10, GTF3C1, LTV1, TUBGCP3, TICAM2, YBX1, H2BC13, YEATS4, NUBP2, MRPL33, PIK3C3, CCDC174, NDC1, EMC6, MDC1, PREB, INTS14,
POTEG, TOP1, ARPC4, MPHOSPH10, PWP1, ACTR1A, SNRNP40, PSMC2, RPN2, SEC61G, CTNNBL1, OR1J1, NHP2, PHF12, DNAJC11, UBAP1, NPIPA1, MED18, TTC1, INTS5, CCT8, ORC1, MRPL4, ZWINT, NDUFB6,
UBE2L3, SASS6, GNL2, RMI1, ALG1L1P, ACLY, PGAM1, H2BC4, EFTUD2, CSTF3, RPL30, MRPS34, TSEN54, RRP7A, SRFBP1, POLR2H, SLC7A6OS, HSPE1-MOB4, MRPL53, GRWD1, GTF2F2, THG1L, GTF3C5, MTRNR2L8, CHTF8,
SRSF10, PELO, VPS51, UBC, NOP9, DNAJC13, EARS2, MRPL18, GET1, TTI2, PSME3, RPL34, SEPHS2, HYPK, MRPL15, CRIPTO, TUBE1, IL1R1, PPIL4, RRP15, MAD2L1, DNLZ, SPCS3, LSG1, TRA2B,
AP2S1, GFER, PYM1, PPP1R7, FARSA, KDM8, UQCRH, TELO2, TIMM29, LRRC37A3, ATP5MF, DHFR, ZNF207, DDX51, UBE2I, RBM28, HAUS8, PPRC1, AKIRIN1, NSA2, GTF2H4, SURF6, ITGAV, ATR, PCID2,
ACTR6, DDX59, PPIE, UQCRB, PPA2, LSM4, AFG3L2, SDHC, MRPS22, EIF1, SMG6, PNKP, MRPL16, ZNHIT3, GFM1, ZNG1B, OR4F4, SRCAP, RARS2, PTBP1, WDR48, SOX9, TXNRD1, SMC5, CCNL1,
YY1, NUP98, CCDC86, EMC2, H2AC20, TBCC, RPL17-C18orf32, EFL1, PSMB1, BRF1, CRLS1, NOL8, GEMIN4, DSCC1, TTF2, USP8, AHCY, NUP62, NOC4L, ZBTB17, AARS2, WDR25, HAMP, NKAPD1, MED4,
GPS1, CENPT, SOCS3, SART1, SIN3A, NAA20, H2BC6, XRCC2, RBAK-RBAKDN, POLD2, SNIP1, OR7D4, NDUFS5, RPS7, UTP11, PAF1, RPRD1B, TAF2, SEM1, XRCC5, BUB1, ISG20L2, CDC73, ZFR, NOP53,
TUBB8, ELOA, NDUFA6, C9orf78, EEF1B2, TARDBP, GTF2H2C, CSE1L, VPS13D, CDC40, TGS1, VPS41, NUDT4, NOL11, THOC5, PET117, ZCCHC9, PPP1R15B, POLG2, BOP1, TARS2, ZBTB35, MFN2, DBF4, MRPS6,
ATP5F1D, BCL2L1, GLE1, SKP1, ATP5F1E, TIMCC, TUBA1C, MSL1, TFIP11, WDR24, LSM11, BORA, POLR3C, GTF3C4, DOHH, MRPL12, H2AC12, DDX6, SPATA31A6, ZCRB1, PABPC1, LAMTOR2, OTOP1, MCM3AP, CMPK1,
ATRIP, PDCL, FXN, CUL1, CFDP1, COX5A, CCAR1, UQCRFS1, AGAP6, TMEM258, HJURP, ACTR10, TNNT2, CHMP7, HEMK2, MRPS12, TRMT5, PDCD7, GTF2A1, RPF1, URI1, RPS19BP1, TPT1, SINHCAF, ANAPC13,
SDHAF2, THOC3, CAP1, TEDC2, SKIC8, ACTR1B, ARGFX, GCN1, UFD1, LINC03124, DDX20, LSM6, SLC35B1, COA7, PSTK, LCE1C, VPS28, NOPCHAP1, GOLGA6A, NBPF3, TXNL4B, TRAPPC5, DHX9, STN1, ADNP,
CCNK, SRP19, CYB5B, MAP3K7, RPSA, TEN1, ANAPC1, BDP1, MRPL39, PSMG1, COX5B, NSL1, MRPL38, MRPL49, RICTOR, HNRNPR, UFM1, PFDN5, INTS12, KMT2D, METTL17, SERBP1, RTTN, TAF1B, CPSF6,
NOLC1, TTK, PNPT1, SETD2, H3-3A, DSN1, HMGA1, BRCA1, MRPL19, MRPL2, AASDHPPT, ATXN7L3, REV3L, SDHA, PPP2R3C, DR1, ATP5F1B, ELOA3BP, CTR9, PPM1G, RPS21, NOL12, STARD7, MST1, NAF1,
NPIPA5, DDX21, RUMY2, ZFP69B, OR5K2, YJU2B, TSG101, PPIL2, RAC1, DDX46, SRRM2, NUP153, ZFP90, KRTAP4-2, SEPSECS, PPP6C, NDUFB4, MRPL9, COPE, H2AC13, UTP18, MYBL2, NDUFB8, COX15, ISCA2,
BRCA2, ERCC2, LENG8, INS, RTRAF, MRPS16, ZC3H18, SDC1, SUGT1, ARF4, RBMXL1, MAPKAP1, SPDL1, HSCB, INTS13, GNB1L, STIL, PSMC4, MRPS14, SUGP1, NUCB1, WDR33, STRN, MRPL34, SMC6,
FGF10, KAT5, KIF2C, PALB2, WDR70, LCMT1, YTHDF2, THOC1, TMED8, CNN2, TIMM13, UQCRC2, INTS8, DDX1, POLR3E, CENPP, GATAD2A, RPL7L1, DDX11, SREBF1, MKRN1, CEBPZ, CBX1, SLC9B1, NCKAP1,
YAE1, GEMIN7, STT3B, NAA35, PPIL1, ATP6V1C1, KLF7, MSTO1, H3C13, GTF3C2, FAF2, OSTC, DNAJC8, TMSB10, CCNB1, MRPL17, TFAP4, PITRM1, PYROXD1, MAGOH, KLHL11, MRPS35, H2BC3, AP2M1, PRORP,
ZNF816-ZNF321P, ZNF407, POLR1F, TIMM9, SFSWAP, RBM39, GPHRA, KHSRP, GTF2E2, TIPRL, TMED10, FAM180A, WDTC1, PIK3CB, ERAL1, RARRES2, GLRX5, SREK1, RPS27, MRE11, EIF5B, SARS2, FOXL2, CTPS1, KIF14,
ZNG1C, NBPF15, SRP68, DNAJA1, UNC50, ZNF676, KCTD10, COQ4, TRMT61A, VRK1, COG2, VARS2, NDUFA2, PRPF40A, TFAM, ERCC3, MRPL55, SPRTN, LAMTOR4, SLC4A7, MBNL1, RRP1, DET1, RHOQ, DIMT1,
INO80B, HSPA14, CDK11A, RFC1, VPS35, STX18, PI4KB, ELAVL1, OR2A1, POU5F1B, H2BC15, CEP97, POGZ, UMPS, RPL29, CTDNEP1, MICOS10, E4F1, THAP12, NDUFB9, GSTT2B, NUP54, ATP5F1C, MRPL28, UBE2J2,
CCDC6, MRPL32, TLK2, NFRKB, URB2, ZNF335, ATP5ME, ABCB10, MRPS25, ANKS6, EXOSC1, PRKRA, CUL7, NUDCD3, INTS2, UQCRC1, ZNF574, MEN1, HECTD1, CFD, GALP, MRPL14, ACD, RPL41, EIF2B5,
ARPC3, PPIA, CWF19L2, OR4E2, IFT70A, FBXW11, RFC4, SUMO2, FPGS, DHX16, HSPA8, MYBBP1A, BRK1, H2AC8, CHMP1A, ORC3, CHTOP, ORC5, PRODH, BAP1, SPDYE1, IDH3A, NFYB, USF2, CLSPN,
SART3, WTAP, NDUFAF1, PSME1, UNC45A, MRPS9, ALG12, CWC27, TIMM23, DDX27, KRTAP5-7, RPL36AL, ZNF236, NBPF11, OR2T3, NDUFS1, COPS2, CCND3, OLFML3, DENND2A, FNTA, MRPS27, TUSC3, PAXIP1, MEPCE,
POP7, COQ7, UBE2H, STRIP1, CEP43, H2BC10, DDX19A, TPP2, SKA3, COQ2, MAP2K2, CCP110, ICE2, OR7A10, MYD88, COG1, KRT10, RCC1L, MRPL35, CPOX, COX6C, ZNHIT6, MRPL27, ANKRD36, OR2T5,
HUS1, NDUFB3, RTF1, COX18, PPIH, ZNF133, FARS2, ANKRD17, DHX36, ACSL3, PDCD5, PPP1R11, CCDC59, KANSL2, NOC2L, ZNF217, OR2M3, DNM1L, TYRO3, ASB4, PPP4R2, FDPS, FH, BRD8, ATP6V1D,
ZNF442, ARGLU1, RBM42, DIDO1, NPEPPS, H2AC4, UROD, TADA2B, GOLGA8K, TIMM22, UFL1, LIN9, PPP1CB, MAX, INTS10, MYO1H, BHMT2, EPN3, ARHGEF5, CACNB3, STIMATE-MUSTN1, INO80, ATP6V1H, ABHD11, QRICH1,
TIMM44, GAR1, AAMP, TM2D2, TRAF6, TRIT1, C3orf38, MED20, PARS2, MRPS10, TKT, SOD2, SEC61B, BAG2, PRAMEF17, GGT1, SARNP, SLC38A2, PPY, NCAPH, MGAT1, COXFA4, COP1, NDUFA11, HSF1,
SCAF1, IMPA2, PPAT, NELFE, TIPIN, DPH6, H2AC14, MRPS5, MRPS24, SAR1A, EXOC3, SMARCB1, CXXC1, SRF, DCTN1, RARS1, KDSR, FOXD4L6, RAD1, STAT5A, BCAR1, TUBA1A, DAP3, NDUFB7, PRPF18,
NDUFB2, H1-2, RCOR1, USP17L5, RNF14, MRPS28, LRRC37B, BARD1, POLG, CTBP2, UBA5, MRPS26, POLR3D, GNB2, SF3B6, TAF12, LIMS1, LEMD2, MTG2, CIT, TFDP1, PDCD6, GNPNAT1, RBM15, ANLN,
DPPA5, LRPPRC, RBM4, PSMD8, CYP2A13, AGAP5, PAGR1, INTS15, SON, PNO1, GTF2H2, TUBD1, UBN2, SFR1, MAD2L1BP, BANP, AMD1, SPTLC1, MIOS, DPY19L2, AKR7A3, H1-4, ODR4, ARFRP1, NDUFB10,
PGM3, MRPL51, SPTSSA, TP53RK, HNRNPL, HOXA13, PDCD6IP, ACTR3, CHCHD2, CTC1, DENR, TBC1D3B, ARPC2, YEATS2, QRSL1, ASNS, GOLGA8N, PIAS1, POT1, COA6, H3C1, TADA3, SEC62, RTF2, NUCLEOLIN,
TGFB1I1, MIS12, ZNF24, ADAR, GAB2, CBFB, ARL4D, DNTTIP2, TREML2, FIP1L1, MRPS18B, CDC26, SDAD1, DRG1, DUOX2, STON1-GTF2A1L, ST20, SAMM50, TACC3, KCNJ4, H2AC18, LTB4R2, MRPL13, OR6F1, PARN,
YPEL5, CBLL1, PTCD3, CWC25, SETD1B, WDR83OS, GLRX3, PI4KA, MED10, BUD13, PRDM10, RELA, EXOC4, LST1, RINT1, ATIC, MTMR6, ZNF317, CHCHD3, TSC22D2, FBXO42, OXA1L, SEPHS1, EXOC5, CDCA3,
TADA2A, NDUFA9, TUBA3D, POP4, SUPT20H, TRMT6, H2BC17, XPOT, GOSR2, ARHGAP11B, CIP2A, SLC25A26, THOC6, CHD1, TM2D1, MRPL22, NR0B2, ERVW-1, TMEM140, PPAN-P2RY11, LARS2, PLEKHN1, PDPK1, RNF31, TUBA4A,
MRPL45, RPAP3, UBE3D, ING3, ATP5MC1, H2AC6, XRCC4, YWHAE, GABPB1, KIF20A, UBQLN4, SRPRA, DPPA2, BRD2, UBXN4, TSFM, PTTG1, MRPL46, PAICS, PPM1E, NPB, SPDYE2, BTN1A1, HNRNPCL1, FOXC2,
ZNF593, ZW10, PRPF39, USPL1, ESPN, RCL1, OR2T29, FSAF1, DDX5, GTF2H3, PPCDC, IL1RAP, MRPL24, TBL1XR1, BCLAF1, PIGH, FPGT-TNNI3K, RRP36, YAF2, CNEP1R1, HAX1, CDK2, SNRNP48, NBEAL1, BCL6,
RNF40, ARRB1, C19orf53, CFAP20, SDHAF1, PRKRIP1, CSH2, ELP4, COX10, HNRNPA2B1, MED21, CDCA5, CENPC, OST4, PRAMEF5, TUBA1B, NCR2, PALM2AKAP2, CYB561D1, WDR54, FANCM, TAF3, C19orf25, ZSWIM8, OGFOD1,
CLCC1, ZNF506, TMEM41B, UXS1, MCM10, HMGN2, NDUFA10, MED31, GEMIN2, NOL7, COX6A1, ADAT3, CCNT1, MRPL37, RGP1, CERS2, MRPL3, MED1, FEM1B, AHR, LRCH4, PRAMEF6, NAPG, SLC39A5, KRTAP10-9,
CARS2, TSPYL1, FASN, MTRNR2L6, RBX1, ZNG1E, NSUN4, CTU1, FBLIM1, NDUFAF3, SHE, ALDH18A1, MZT1, TDP2, SUPT4H1, TPRKB, DNAJB12, SLC22A17, HOXD13
